Gene list: CPC009 HCC515 6H-BRD-K81814927-10.0
Species: Homo sapiens
Database: Enrichr library LINCS L1000 Chem Pert
Set type: genes differentially expressed after treatment with a drug or compound
Resource: https://clue.io/

Up-regulated or higher (51):
ACKR4, ACSL5, AGBL5, AGRN, AIMP1, APAF1, ATP8A1, AURKA, B9D2, BBIP1, CCDC92, CD44, CLTB, COL4A3, CTNNA1, CYP1A2, CYP2R1, DEXI, GYG2, HNF4A, HNRNPA3, HSD17B12, ID4, IER3IP1, IFT81,
IGFBP1, IGFBP2, IL22RA1, INF2, ING1, ITGA4, ITGB5, JUN, KAZN, KBTBD11, KLHL20, MAPKBP1, MPP3, NOS2, PPFIBP2, PTPN22, RADX, SBSPON, TCF12, TGFB2, ULK2, VAMP2, ZNF132, ZNF821, ZNF83,
ZNF862

Down-regulated or lower (104):
AASS, ABCD3, ACAP1, ADH5, ADM, AMACR, ANKRD10, APMAP, APOOL, AQP1, ARHGAP25, ARID5B, ARPC2, ATP2B2, AURKA, BAD, BHLHE40, BLK, CA4, CCKBR, CCR2, CCR9, CD33, CENPC, CREBL2,
DMAC2L, EDA2R, EED, EGFR, EML3, ERC2, FOXC2, GABRB2, GALNS, GRAMD1C, H2BC8, HDAC6, HEBP1, HFE, HLA-C, HLTF, HSD17B11, HSPH1, IGHM, JMJD6, LIPA, MAP2K5, MNAT1, NPEPL1, NUS1P3,
OXA1L, PAGR1, PCM1, PHKB, PKLR, PLEKHH3, PLP1, PLS3, PLSCR2, PLSCR4, PLVAP, PLXDC1, PLXNA1, PLXNB1, PODXL, POLR2J, POLR3F, PPP1R14B, PRX, PSPH, RECK, RFPL2, RFX1, RIMS2, RNASEH2A,
RPA1, RPL18, RREB1, SERPINB13, SERPINB3, SH3BP5, SIKE1, SLC22A1, SLC25A16, SLC29A1, SLC30A10, SLC38A6, SLC38A7, SLC3A2, SMYD3, SOD2, SOX11, SPINK2, SPN, SPPL2B, SQLE, SQOR, SRC, SRGN, SRPK3,
SSTR3, STAT5B, TP53BP1, ZNF586
